CPC005 A375 6H-phenamil-10.0
Homo sapiens, Enrichr library LINCS L1000 Chem Pert

Set type: genes differentially expressed after treatment with a drug or compound
Resource: https://clue.io/

Up-regulated or higher (37):
- ADAM20 (ADAM metallopeptidase domain 20)
- ADCK2 (aarF domain containing kinase 2)
- AKAP13 (A-kinase anchoring protein 13)
- AKT3 (AKT serine/threonine kinase 3)
- AMZ2 (archaelysin family metallopeptidase 2)
- ART3 (ADP-ribosyltransferase 3 (inactive))
- ATP6V0E1 (ATPase H+ transporting V0 subunit e1)
- AURKA (aurora kinase A)
- AVEN (apoptosis and caspase activation inhibitor)
- BBS10 (Bardet-Biedl syndrome 10)
- BCL7A (BAF chromatin remodeling complex subunit BCL7A)
- BHLHE40 (basic helix-loop-helix family member e40)
- CDT1 (chromatin licensing and DNA replication factor 1)
- CLPP (caseinolytic mitochondrial matrix peptidase proteolytic subunit)
- CORIN (corin, serine peptidase)
- CPNE6 (copine 6)
- CYP4A11 (cytochrome P450 family 4 subfamily A member 11)
- DCAF11 (DDB1 and CUL4 associated factor 11)
- DTNB (dystrobrevin beta)
- FAM53B (family with sequence similarity 53 member B)
- HLA-DMA (major histocompatibility complex, class II, DM alpha)
- ICAM3 (intercellular adhesion molecule 3)
- ITGB3 (integrin subunit beta 3)
- KIAA0509
- KIF17 (kinesin family member 17)
- LINC01565 (long independently transcribed non-coding RNA 1565)
- LSM14A (LSM14A mRNA processing body assembly factor)
- NOSIP (nitric oxide synthase interacting protein)
- NR2F6 (nuclear receptor subfamily 2 group F member 6)
- NRSN2 (neurensin 2)
- NRTN (neurturin)
- PNLIPRP2 (pancreatic lipase related protein 2 (gene/pseudogene))
- RARB (retinoic acid receptor beta)
- RASGRF1 (Ras protein specific guanine nucleotide releasing factor 1)
- ST3GAL6 (ST3 beta-galactoside alpha-2,3-sialyltransferase 6)
- TACC2 (transforming acidic coiled-coil containing protein 2)
- WBP1L (WW domain binding protein 1 like)

Down-regulated or lower (16):
- CTNNAL1 (catenin alpha like 1)
- DOCK6 (dedicator of cytokinesis 6)
- CAPN10 (calpain 10)
- AMDHD2 (amidohydrolase domain containing 2)
- ITGBL1 (integrin subunit beta like 1)
- APPBP2 (amyloid beta precursor protein binding protein 2)
- TRMT5 (tRNA methyltransferase 5)
- GCLC (glutamate-cysteine ligase catalytic subunit)
- TLCD3A (TLC domain containing 3A)
- ATP5PO (ATP synthase peripheral stalk subunit OSCP)
- XBP1 (X-box binding protein 1)
- EBLN2 (endogenous Bornavirus like nucleoprotein 2)
- HNF4A (hepatocyte nuclear factor 4 alpha)
- APOE (apolipoprotein E)
- CHD4 (chromodomain helicase DNA binding protein 4)
- CHD3 (chromodomain helicase DNA binding protein 3)
